Organism: Homo sapiens
Source: Harmonizome dataset LINCS L1000 CMAP Signatures of Differentially Expressed Genes for Small Molecules
Set type: small molecule perturbation
Association: gene-small molecule associations by differential expression of gene following small molecule perturbation
Measurement: gene expression by L1000 assay

Increased expression (57):
- 1060P11.3
- ALB (albumin)
- ATF3 (activating transcription factor 3)
- BCL11A (BCL11 transcription factor A)
- BTG2 (BTG anti-proliferation factor 2)
- CD200 (CD200 molecule)
- CD9 (CD9 molecule)
- CFI (complement factor I)
- CHI3L1 (chitinase 3 like 1)
- CHN1 (chimerin 1)
- CHN2 (chimerin 2)
- COL11A1 (collagen type XI alpha 1 chain)
- COL4A5 (collagen type IV alpha 5 chain)
- ENC1 (ectodermal-neural cortex 1)
- FHOD3 (formin homology 2 domain containing 3)
- FILIP1L (filamin A interacting protein 1 like)
- FN1 (fibronectin 1)
- GADD45A (growth arrest and DNA damage inducible alpha)
- GAGE3
- GLS (glutaminase)
- HLA-DQA1 (major histocompatibility complex, class II, DQ alpha 1)
- HS2ST1 (heparan sulfate 2-O-sulfotransferase 1)
- IGFBP7 (insulin like growth factor binding protein 7)
- IL1R1 (interleukin 1 receptor type 1)
- LEF1 (lymphoid enhancer binding factor 1)
- LOC100505650
- MAN1A1 (mannosidase alpha class 1A member 1)
- MMP1 (matrix metallopeptidase 1)
- MMP7 (matrix metallopeptidase 7)
- NCALD (neurocalcin delta)
- NFKB2 (nuclear factor kappa B subunit 2)
- NT5E (5'-nucleotidase ecto)
- NUSAP1 (nucleolar and spindle associated protein 1)
- OBSL1 (obscurin like cytoskeletal adaptor 1)
- PAWR (pro-apoptotic WT1 regulator)
- PEA15 (proliferation and apoptosis adaptor protein 15)
- PEG10 (paternally expressed 10)
- PLCB1 (phospholipase C beta 1)
- POLR1C (RNA polymerase I and III subunit C)
- POSTN (periostin)
- PROM1 (prominin 1)
- PSMF1 (proteasome inhibitor subunit 1)
- PTGS2 (prostaglandin-endoperoxide synthase 2)
- QPCT (glutaminyl-peptide cyclotransferase)
- RGS16 (regulator of G protein signaling 16)
- RNF128 (ring finger protein 128)
- RNF43 (ring finger protein 43)
- SLC1A3 (solute carrier family 1 member 3)
- SMYD2 (SET and MYND domain containing 2)
- SPON1 (spondin 1)
- SULF1 (sulfatase 1)
- TGFBI (transforming growth factor beta induced)
- THBS2 (thrombospondin 2)
- TNFRSF11B (TNF receptor superfamily member 11b)
- TPD52L1 (TPD52 like 1)
- TRIM2 (tripartite motif containing 2)
- VEGFA (vascular endothelial growth factor A)

Decreased expression (42):
- AK1 (adenylate kinase 1)
- AKR1B10 (aldo-keto reductase family 1 member B10)
- AQP3 (aquaporin 3 (Gill blood group))
- BST2 (bone marrow stromal cell antigen 2)
- C1QA (complement C1q A chain)
- CA12 (carbonic anhydrase 12)
- CD24 (CD24 molecule)
- CDC42SE1 (CDC42 small effector 1)
- CPS1 (carbamoyl-phosphate synthase 1)
- CRYAB (crystallin alpha B)
- CTSW (cathepsin W)
- CXCL13 (C-X-C motif chemokine ligand 13)
- CXCL14 (C-X-C motif chemokine ligand 14)
- DKK1 (dickkopf Wnt signaling pathway inhibitor 1)
- DLD (dihydrolipoamide dehydrogenase)
- EDF1 (endothelial differentiation related factor 1)
- F2RL1 (F2R like trypsin receptor 1)
- FABP5 (fatty acid binding protein 5)
- GRWD1 (glutamate rich WD repeat containing 1)
- IMPA2 (inositol monophosphatase 2)
- ITGAE (integrin subunit alpha E)
- ITM2A (integral membrane protein 2A)
- JPT1 (Jupiter microtubule associated homolog 1)
- LGALS3BP (galectin 3 binding protein)
- LSM7 (LSM7 homolog, U6 small nuclear RNA and mRNA degradation associated)
- NTS (neurotensin)
- PLAC8 (placenta associated 8)
- PLTP (phospholipid transfer protein)
- PNMA1 (PNMA family member 1)
- PRDX2 (peroxiredoxin 2)
- RHOD (ras homolog family member D)
- RPL36 (ribosomal protein L36)
- RPL37A (ribosomal protein L37a)
- S100A11 (S100 calcium binding protein A11)
- SKP1 (S-phase kinase associated protein 1)
- SLPI (secretory leukocyte peptidase inhibitor)
- STOM (stomatin)
- TES (testin LIM domain protein)
- TFF1 (trefoil factor 1)
- TFPI (tissue factor pathway inhibitor)
- VWF (von Willebrand factor)
- ZMYM2 (zinc finger MYM-type containing 2)

Set: BRD-A10662413_Prenylamine lactate_MCF7_6.0_h_10.0_um
